Organism: Mus musculus (genes given as human orthologs)
Source: Harmonizome dataset GEO Signatures of Differentially Expressed Genes for Gene Perturbations
Set type: gene perturbation
Association: gene-gene associations by differential expression of gene A following perturbation of gene B
Measurement: gene expression by microarray

Increased expression (276):
SCRN2 APOE HNF1A MUSTN1 HS1BP3 MCM3AP NRK MIOS TM4SF20 COL4A4 POU4F3 RASSF7 SLC10A2 RPS19 GPR34 BRMS1 TSKU CCR8 ARHGAP29 OR8A1 PLXNC1 ELOC MYH7 ANKRD61 CCDC166
APBA3 BOC PCDHB12 EDF1 TAS1R1 USE1 PDK1 RAD9B ATP1B4 PDK3 GABRG1 HASPIN IL5RA RASIP1 KCNA5 CHRNG ABCG1 DALRD3 CLIC4 SPMIP10 TEX14 FBXO6 GPA33 FBF1 TRHR
SLC22A23 RNPS1 SOX9 IMPA1 SMIM3 KLF13 LHX5 CDC25C TSPAN32 TARBP2 SELENOT EPB41L4B SPDEF PHETA2 RTCB UPB1 TNFAIP3 FEZF2 POT1 CLK2 H1-8 MIA2 CPT2 NUP50 CDH11
ATG16L1 HOXD12 POF1B GLRA1 LMX1B FCER1A NTS RBPMS FRRS1 LALBA CCNA1 DUOXA1 PDYN TSPAN12 GABRG2 IRX2 CCDC92 TGM1 ELP4 SLC8A1 POSTN UCN2 MCM5 CDK2AP1 MED7
CNGA2 BBOX1 MAP4K5 MMP13 CSMD1 BCAT2 RNASEL PPP1R42 EVA1A PDGFD GRM8 MDFIC NECAP1 JTB DLGAP4 MYO1G NAXE MATN2 PILRA CDH1 RAB3B RAB38 CDH8 LMO7 TBX21
SEMA3E ASTN2 AGR2 FOXD3 FZD9 RPS13 SERBP1 MYCBPAP BLMH LY6G6D NUS1 TMPO EML3 APEX2 LAP3 HVCN1 KLHL42 RPS28 LHX2 TYSND1 NT5C1B ROBO1 PIK3CA ADM SLAMF7
HOXD8 CGA CLPS TACSTD2 ACD CIMAP1A NFU1 RSPO2 FBXO4 MAGI1 SCN10A QTGAL GOLGA7 NHSL1 ALX3 FUT2 PBRM1 TRAT1 SNCG FGGY TXK XPO4 MEOX2 ANKRA2 GCNT3
GSC KLK7 MSLN TCF21 SFMBT1 FBN2 GATA2 ENAM SDHC SLC7A8 NLN WIF1 FABP2 RERG PRPH MAP1LC3A ECSIT ICAM5 MPG SEMA3B ATG5 HOXD11 SELENBP1 CAPN2 CALML5
HNRNPLL TNRC6A NPY FSHB SEC61A2 SPOCK3 NGB CD163 WNT2B CDH17 EEF1G TMPRSS15 PTGIS RBM3 CCDC159 GIMAP1 PRKCH ADGRF1 FHIT KLHL10 KRTAP13-2 HSP90B1 OLIG1 ASB17 GRIK1
PLCL2 IL12B RNF26 SEMA7A TNFRSF11B CNTN1 MYO7B BHMT TPSG1 NLRP5 POU3F3 PUF60 MYL12B ANXA2 NEUROD2 KAZN CPB1 PRODH2 PCSK1 EPHA8 ME1 ART5 BNIP3 MNS1 STX7
AIP SFTPA1 MAL2 ATXN7L3B CA5B ITPKB RAB8A FOXP3 GGACT CHMP4C AP4S1 FUT8 TEFM PEX5L STXBP2 LMCD1 HAPLN2 PDIA4 RASD2 ST3GAL1 DMRTB1 CDH10 NKX2-2 CD83 NR2C1
STX5

Decreased expression (199):
ABCA2 ABHD3 ACE ACR AIDA AIM2 APBB1IP APH1A AQP8 ASB5 ASNSD1 ATG2A ATP6V1G2 ATP6V1H AVIL BATF2 BCL2L1 BRDT C8A CAV1 CCDC22 CCL2 CD2 CDC50B CDC5L
CEBPZ CFHR1 CHODL CHRNA1 CILK1 CILP2 CLCN5 COL22A1 COL6A1 CP CPA3 CSK CWF19L1 DAPK3 DCAF13 DCTN3 DDX4 DLK1 DMAC1 DMRT1 DNASE1 DRC2 DSTN DUSP15 DYNLRB1
EDARADD EGFL6 EIF2B1 EIF2B4 EMC10 EPM2A EPYC F2RL1 FAAH FBXO32 FCHSD1 FMO3 FN3K FOXA2 FOXG1 FRAT1 FUT9 FXYD6 FYB1 GAA GABARAPL2 GALR2 GART GAST GATA1
GATM GFRA4 GIMAP1-GIMAP5 GP9 GPM6A GPR162 GPR31 H2BC17 HERC1 HMBOX1 HNRNPD HOOK2 HOXB13 HPCA HS3ST1 HSPB7 IFIH1 IFIT2 IMP4 IRX1 ITPRID2 JAK1 KIF1B KRCC1 KY
L3HYPDH LAMP1 LDB3 LMAN1 LPO LY6D MAP2K5 MCMBP MEIS3 MGAT3 MRPL39 MYBL1 MYCT1 MYF5 MYO1C NEK8 NRARP NRDE2 NRP1 NUP58 OLFML3 OR13J1 OSBPL5 PAF1 PC
PDCL2 PHACTR1 PLAAT3 PNO1 POLR1D POLR3D PPARGC1B PTGDR PTPRM RAI2 RARS1 RBP1 RCN1 RGL3 RNF167 RPS3 RPS6KC1 RRAGD RTN1 RTN2 RUNX3 SEC14L4 SEMA6A SERPINF1 SFMBT2
SGCA SIRT4 SLC22A12 SLC23A2 SLC35A4 SLC44A1 SLC6A15 SMAD2 SMAD3 SMC3 SORBS3 SOX15 SPMAP2 SPTBN2 SPZ1 ST6GALNAC3 TBXAS1 TCF7L1 TEC TEX9 TFPI2 TIFA TK2 TM2D1 TM9SF3
TMPRSS11D TPH1 TPST2 TRAP1 TRIM44 TRIP4 TRPM8 TUBA3E UBE2D4 UBE2S UBTD1 UNC93B1 USP7 VASP VPREB1 WDR77 WSB1 XRN1 ZBTB21 ZBTB7A ZNF235 ZNF277 ZNF326 ZNF688

Gene list: Tcof1_KD_GDS998_155_mouse_neuroblastoma N1E-115 cells
Study: GDS998
Link: http://www.ncbi.nlm.nih.gov/geo/query/acc.cgi?acc=GDS998
